Organism: Homo sapiens
Source: Enrichr library LINCS L1000 Chem Pert Consensus Sigs
Set type: genes differentially expressed after treatment with a drug or compound
Resource: https://maayanlab.cloud/sigcom-lincs/#/Download

Up-regulated or higher (245):
CSNK1E, WWP2, PLEK2, SULF1, MRPS16, MAST4, GMDS, SMOX, HAS2, DNAJC12, VNN1, CSGALNACT1, SSR1, TPBG, STK38L, POLD4, RGS3, IL1A, GSTM3, AREG, COMP, AGR2, ANXA10, VCAN, RHOF,
PYCR1, SLC3A2, ID1, IFI27, IVNS1ABP, GPX2, ALDOB, AKR1B10, TALDO1, MT2A, INPP4B, PDIA5, MT1G, CXCL3, DUSP6, KLHL21, MRC2, TNFAIP6, VEGFC, PALLD, CXCL8, AMIGO2, ZSCAN18, SOX9, PDGFRA,
DLK1, NFKB2, ASNS, LTBP1, PRSS3, MT1H, ALAS2, SQSTM1, BGN, EGR3, COL5A2, LCN2, EGR2, ALDH2, LGALS3, GFPT1, TFF1, LIF, LMCD1, IFI6, MXRA5, NNMT, MACROD1, HERPUD1, ISLR,
UAP1, ATF4, IGFBP4, TM4SF4, HEY1, CALU, MUC5AC, PTX3, ATP2B1, MLF1, FTH1, KYNU, DKK1, IDE, MLPH, PHGDH, PHLDA1, TIPARP, CLEC5A, SRGN, SIRT3, GPX3, ID4, FCGBP, MAGEA3,
HMGCL, FLNB, IER3, SPRY1, AGTPBP1, SERPINB5, PMEPA1, PUF60, F2RL1, TFF2, GRB10, BAG2, LTBP2, HOMER1, SERPINB1, PPP1R3C, SIK1, XBP1, PCK2, SLC39A4, MXRA8, SSBP2, ZIC1, NT5E, PRAF2,
PLAUR, ARHGEF40, ENO3, MTHFD2, MFAP2, RRAS2, LARP6, PRNP, POLR2L, ARL2, LRRC32, POPDC3, RPS5, CEBPG, ITM2A, BHLHE40, SLC67A1, DDIT3, ARL4A, TM4SF1, SERPINE1, ARMCX2, LAMC2, TMPRSS3, EREG,
IFI44, ICAM2, KRT14, CYBA, MICAL2, SRPX, CXCL5, KLF10, RELN, ITGA10, STEAP1, LGALS4, FZD7, RPL36, KLK10, SLN, DDIT4, POSTN, TESC, TAF10, TTN, LGALS1, GAS6, COX7A1, STC2,
DVL1, IRF7, INHBA, G0S2, AHR, EGR1, MT1M, CNPY3, CA12, GOLT1B, MARCKSL1, ACVR1, TTC3, PLAT, CDKN1C, IL1B, MAD1L1, MMP3, RBBP8, HBEGF, DUSP22, MT1HL1, CLIC4, TRIB1, S100P,
MT1F, ETS2, EPHB2, SPATS2L, QPCT, SNAI2, CCDC85B, ERCC1, RRAS, TFF3, EEF1D, AK1, FST, TSPAN4, MT1E, SPHK1, PSAT1, BHLHE41, THBD, ARHGEF2, HLA-DQB1, SIM2, SULT1C2, UPP1, GALNT10,
MET, RCAN1, EIF4EBP1, VEGFA, KRT7, AP2B1, RAB40B, ITPRID2, DNM1L, SERPINA3, BACE2, PLSCR3, WIPI1, HMOX1, RCN3, ANO1, DDX10, KDELR3, TCN1, WDTC1

Down-regulated or lower (246):
SLC1A3, ARHGAP44, TCF4, ARHGEF3, COG7, REEP1, ST6GAL1, SMPDL3A, DUT, CNN3, GTPBP8, COBL, S100A8, TKT, TYMS, PON3, LMNB1, FGF13, TMEM70, PDSS2, SH3BGRL, SFTPB, KIF20A, RPS4Y1, NDST1,
ZNF264, AQP3, TMEM131, SYBU, TSPAN12, ST14, CLDN8, ITGAE, MBD2, MSMO1, NEFH, HSPA14, CHGB, BASP1, FBXL18, SLPI, NDNF, WDR37, CNR1, DDX41, VLDLR, ACTG2, FEM1B, FABP6, STAR,
CORO2A, SELENOP, PSMA2, LYN, KMO, HLA-B, A2M, ACSL5, SLC26A2, WWC1, IKZF1, C3, ADAM22, OGDH, PRSS8, PHACTR2, RARRES1, HACD2, TMEM14A, GALNT14, SYNE2, FADS2, TENT5A, HLA-DQA1, SEPHS1,
CLCA2, TRIM14, BEX1, FXYD3, RAB5IF, KCNS3, CYP4B1, SPTSSA, MAPK13, DNAJA3, SFTPD, S100A7, KRT19, PCLO, LONP2, TCL1A, ELP1, PIK3R1, TARP, IDI1, CASD1, NMU, IFI16, CHST1, SCD,
SCG2, ALDH3A2, SCNN1A, TGFBR3, FLNA, FGL2, CLDN7, CITED2, SOX11, IRF8, PKM, FAM13B, CEACAM6, HMGCS1, PLN, PRUNE2, IDH1, OLFM1, DHCR24, DBI, ARHGEF4, PDZK1IP1, RRM2, NETO2, ADH1B,
DTX4, HSPH1, CUX2, AMACR, PDZD2, AUH, HSPB8, SFTPC, PRC1, HOXB2, ATP2B4, PCMTD2, TIMM17A, CAPN1, GOT2, SORBS1, LMO3, HOPX, BCL2, CST5, CRABP2, FHL1, HPGD, TMPRSS11E, MSMB,
HIRA, PPL, TMSB15A, PRKACB, TCTA, GOLGA8A, ADRB2, PCLAF, CHD9, CX3CR1, TMT1A, SPINT1, COBLL1, RAD23B, CIAO3, GDE1, CPB1, FAM234B, S100A9, SORBS2, PEX11A, ALDH3A1, NVL, CTSC, KIF5B,
CRYBG1, MYBL1, TMEM135, AP2M1, RRS1, SELENOT, NR2F2, GZMA, PRKAR2B, PRKCB, PRR15L, PTGER4, NOTCH1, INSIG1, SLC22A5, NR1H2, SLC46A3, P2RY14, ACAT2, STOM, STARD7, PRRG4, ARID4B, PNMA2, PRODH,
MEIS2, GNAS, NUSAP1, GABRE, TRIM22, MTCL1, WASF1, GAL, ERAP2, RUBCNL, SFTPA2, TXNDC9, VAMP8, TRIB2, NPTN, ZNF512B, ALDH3B2, MAOA, LIPA, OSBPL10, ZNF652, OPN3, TIGAR, FGG, RGS5,
GPR87, CDS1, PRKAG2, FASN, APOB, MDH1, PCNA, CYB5A, CSTA, QRSL1, GPNMB, FBLN1, SLC2A5, MBOAT7, SLC6A8, RNPEP, PDIA3, TLE5, PGAM1, KRT13, RIPOR2

Gene set: Bisphenol-A
